Organism: Homo sapiens
Source: Harmonizome dataset CM4AI KOLF21J CRISPRi Gene Perturbation Atlas
Set type: gene perturbation
Association: gene-gene perturbation associations by differential expression of gene A following perturbation of gene B
Measurement: gene expression by RNA-seq

Increased expression (267):
MRPL53, ADGB, PTGFR, CXCL1, SFTPB, ABCG5, B3GALT2, ZNF556, CYP2C9, C1orf141, NLRP10, SPRR2F, OTUD6A, SPRR1B, NME5, GJB5, PAX7, WNT16, TTR, MYPN, ASB14, OLFM1, OR1C1, TLX2, BRS3,
DNAAF1, PARP10, KLLN, HMX3, OR2B11, AIPL1, LDHC, ZNF264, STAP1, CLCF1, FGF9, CCDC83, SMCO3, C1orf74, PTGS2, ACER1, ZBTB32, CCDC38, VGLL2, NPIPA7, LRRC63, MMP20, PNLIPRP1, SLC37A2, CD300LF,
ATOH8, DHRS2, GLIPR1L2, GDF9, DMP1, GGT5, PRB2, TMEM95, CCIN, EPM2AIP1, PCDHA8, CD300LG, ZNF98, ARHGDIG, ZAR1L, PNMA6F, C7, C1QTNF9, PDE1B, NHLRC1, UROC1, ULBP1, AXDND1, HPR, HAL,
DAO, LRRC71, TMEM119, NRN1, PLIN4, NXPH4, BTK, FGL2, TSGA13, LEKR1, UGT1A8, C15orf62, XKR3, DPEP2, PGBDF, SERPINA12, FAM167A, HNF4A, ASIC4, ZNF582, GJA9, TMPRSS11F, COL7A1, HMGCLL1, UPK3B,
LY86, SOX7, SDR16C5, SIRPB2, CFAP65, DRD1, CCDC185, RUMY3, FLACC1, CHI3L2, GRIN3B, PDF, SST, CHIT1, SLCO2B1, CYS1, MAB21L1, ALDH3B1, KLF4, NUPR1, CCDC163, SPATA46, UGT2B17, WFDC6, ADAM7,
TAFA3, FAM177B, AKNAD1, OCM, ALKAL1, TEX13C, SMPD1, HOATZ, EZHIP, H3-7, GOLGA8M, LY6G6C, MZB1, GSDMA, MDFIC2, CNR2, ARHGAP40, KCNA5, SPDYE9, IL21R, SDS, LHX5, RAB27B, RBBP8NL, LGALS12,
C1orf105, TSPAN16, TEX55, ART1, CDHR5, SOST, SDSL, TMPRSS15, DUOXA1, CD8B, CD80, TMEM86A, GCM2, CLCA1, ROPN1L, FUT6, ZPLD1, GBX2, SPDEF, NRSN1, TMEM71, ACADL, DBH, OR6B1, ASCL5,
KIF12, GGN, TCN1, ACKR1, MCHR1, OR13A1, NECTIN4, CNTF, OR56A4, RGSL1, POF1B, CCDC9B, HSD17B13, OTC, KLHL6, C11orf96, DPRX, CH25H, EBF4, A3GALT2, SLFN12L, OR10H3, SMIM22, HS3ST6, GBP2,
USP10, FBN1, CLSTN2, PPP1R3C, PAFAH1B1, TPST2, EIF1AD, DDX27, H2BC11, TRAF3IP3, SCG2, H4C12, ATP2B2, ZFR, SLC31A1, GOLGA8H, ZNF449, MED25, C22orf15, PCDHB13, STRC, PHAX, NDUFA10, FKBP6, PCYT2,
EFHD1, MTCL3, PRPF18, SMARCD1, CMTR1, TRIT1, MECOM, MYBBP1A, DDX11, PPIG, OTUD4, DACH2, JAK2, CXorf38, ENOX1, OTUB2, RSPO2, CLCN2, TMEM41B, MGAT4C, ARPC4, GNPTG, ARMC1, TRMT112, CHGA,
PRKAB1, SNRNP40, SLC37A4, MYOT, OR6A2, YWHAE, INPP4A, ZNF451, B4GALT3, ITGA2B, TLK2, GPX7, SCO2, SIDT2, PUF60, CDH23, MAZ

Decreased expression (126):
- TMEM45B (transmembrane protein 45B)
- GNG8 (G protein subunit gamma 8)
- ZNF502 (zinc finger protein 502)
- LURAP1L (leucine rich adaptor protein 1 like)
- HIBCH (3-hydroxyisobutyryl-CoA hydrolase)
- ZNF99 (zinc finger protein 99)
- IFITM10 (interferon induced transmembrane protein 10)
- FPR1 (formyl peptide receptor 1)
- NKX3-1 (NK3 homeobox 1)
- GET4 (guided entry of tail-anchored proteins factor 4)
- RTBDN (retbindin)
- SULT2B1 (sulfotransferase family 2B member 1)
- TNFAIP3 (TNF alpha induced protein 3)
- CELA2B (chymotrypsin like elastase 2B)
- ANKRD7 (ankyrin repeat domain 7)
- ARHGAP11B (Rho GTPase activating protein 11B)
- CD82 (CD82 molecule)
- CYP2J2 (cytochrome P450 family 2 subfamily J member 2)
- ZNF800 (zinc finger protein 800)
- ECEL1 (endothelin converting enzyme like 1)
- PAX5 (paired box 5)
- TULP2 (TUB like protein 2)
- NANOS1 (nanos C2HC-type zinc finger 1)
- NANOS3 (nanos C2HC-type zinc finger 3)
- PRM1 (protamine 1)
- TMEM61 (transmembrane protein 61)
- PTER (phosphotriesterase related)
- PRG2 (proteoglycan 2, pro eosinophil major basic protein)
- DPH7 (diphthamide biosynthesis 7)
- FMO3 (flavin containing dimethylaniline monoxygenase 3)
- TAF7 (TATA-box binding protein associated factor 7)
- KISS1R (KISS1 receptor)
- NAT1 (N-acetyltransferase 1)
- LRATD1 (LRAT domain containing 1)
- C2orf81 (chromosome 2 open reading frame 81)
- PLA2G5 (phospholipase A2 group V)
- ADRA2B (adrenoceptor alpha 2B)
- BEST2 (bestrophin 2)
- SMIM17 (small integral membrane protein 17)
- GPR87 (G protein-coupled receptor 87)
- PCDHB14 (protocadherin beta 14)
- PTPRB (protein tyrosine phosphatase receptor type B)
- REXO2 (RNA exonuclease 2)
- STAR (steroidogenic acute regulatory protein)
- GOLGA6L4 (golgin A6 family like 4)
- PCDH19 (protocadherin 19)
- LRRC73 (leucine rich repeat containing 73)
- VIPR1 (vasoactive intestinal peptide receptor 1)
- ZFTRAF1 (zinc finger TRAF-type and ring finger containing 1)
- CRYGS (crystallin gamma S)
- MAP6 (microtubule associated protein 6)
- RCC2 (regulator of chromosome condensation 2)
- KCNQ3 (potassium voltage-gated channel subfamily Q member 3)
- C11orf71 (chromosome 11 open reading frame 71)
- PARG (poly(ADP-ribose) glycohydrolase)
- PTPN18 (protein tyrosine phosphatase non-receptor type 18)
- HIPK4 (homeodomain interacting protein kinase 4)
- ZNF658 (zinc finger protein 658)
- RNF128 (ring finger protein 128)
- KCNE5 (potassium voltage-gated channel subfamily E regulatory subunit 5)
- TMEM158 (transmembrane protein 158)
- LUZP1 (leucine zipper protein 1)
- SPIRE1 (spire type actin nucleation factor 1)
- TTC13 (tetratricopeptide repeat domain 13)
- HTT (huntingtin)
- CCNJ (cyclin J)
- TSKU (tsukushi, small leucine rich proteoglycan)
- P3H3 (prolyl 3-hydroxylase 3)
- ZNF184 (zinc finger protein 184)
- MPZL1 (myelin protein zero like 1)
- PYCR3 (pyrroline-5-carboxylate reductase 3)
- IGSF21 (immunoglobin superfamily member 21)
- PMP22 (peripheral myelin protein 22)
- PLAC8 (placenta associated 8)
- HSPA12A (heat shock protein family A (Hsp70) member 12A)
- ZNF774 (zinc finger protein 774)
- BCL2L2 (BCL2 like 2)
- ANKIB1 (ankyrin repeat and IBR domain containing 1)
- MROH9 (maestro heat like repeat family member 9)
- NCKAP1 (NCK associated protein 1)
- DCLRE1A (DNA cross-link repair 1A)
- YJEFN3 (YjeF N-terminal domain containing 3)
- DOC2A (double C2 domain alpha)
- THUMPD2 (THUMP domain 2 tRNA and snRNA guanosine methyltransferase)
- FOXO1 (forkhead box O1)
- IMMP2L (inner mitochondrial membrane peptidase subunit 2)
- ANKRA2 (ankyrin repeat family A member 2)
- PCDHGA8 (protocadherin gamma subfamily A, 8)
- CDH9 (cadherin 9)
- SNCA (synuclein alpha)
- MYBPC1 (myosin binding protein C1)
- ARSL (arylsulfatase L)
- EXT1 (exostosin glycosyltransferase 1)
- ANAPC5 (anaphase promoting complex subunit 5)
- CD163L1 (CD163 molecule like 1)
- CAMTA1 (calmodulin binding transcription activator 1)
- KCTD14 (potassium channel tetramerization domain containing 14)
- HTR7 (5-hydroxytryptamine receptor 7)
- PSMC3IP (PSMC3 interacting protein)
- SCD5 (stearoyl-CoA desaturase 5)
- CWC25 (CWC25 spliceosome associated protein)
- RFC3 (replication factor C subunit 3)
- IFITM3 (interferon induced transmembrane protein 3)
- KCTD6 (potassium channel tetramerization domain containing 6)
- ZNF324 (zinc finger protein 324)
- PNMT (phenylethanolamine N-methyltransferase)
- ETS2 (ETS proto-oncogene 2, transcription factor)
- NQO1 (NAD(P)H quinone dehydrogenase 1)
- ATP8B2 (ATPase phospholipid transporting 8B2)
- BARD1 (BRCA1 associated RING domain 1)
- DCAF10 (DDB1 and CUL4 associated factor 10)
- SIT1 (signaling threshold regulating transmembrane adaptor 1)
- CITED4 (Cbp/p300 interacting transactivator with ED-rich tail 4)
- JDP2 (Jun dimerization protein 2)
- RAB17 (RAB17, member RAS oncogene family)
- MPST (mercaptopyruvate sulfurtransferase)
- COG3 (component of oligomeric golgi complex 3)
- DFFB (DNA fragmentation factor subunit beta)
- UBE2S (ubiquitin conjugating enzyme E2 S)
- DIAPH3 (diaphanous related formin 3)
- ATOX1 (antioxidant 1 copper chaperone)
- SNRPE (small nuclear ribonucleoprotein polypeptide E)
- ULK4 (unc-51 like kinase 4)
- SPHK2 (sphingosine kinase 2)
- POLR1D (RNA polymerase I and III subunit D)
- ATAD5 (ATPase family AAA domain containing 5)

Gene set: ACHE
acetylcholinesterase (Yt blood group). Acetylcholinesterase hydrolyzes the neurotransmitter, acetylcholine at neuromuscular junctions and brain cholinergic synapses, and thus terminates signal transmission. It is also found on the red blood cell membranes, where it constitutes the Yt blood group antigen. Acetylcholinesterase exists in multiple molecular forms which possess similar catalytic properties, but differ in their oligomeric assembly and mode of cell attachment to the cell surface. It is encoded by the single ACHE gene, and the structural diversity in the gene products arises from alternative mRNA splicing, and post-translational associations of catalytic and structural subunits. The major form of acetylcholinesterase found in brain, muscle and other tissues is the hydrophilic species, which forms disulfide-linked oligomers with collagenous, or lipid-containing structural subunits. The other, alternatively spliced form, expressed primarily in the erythroid tissues, differs at the C-terminal end, and contains a cleavable hydrophobic peptide with a GPI-anchor site. It associates with the membranes through the phosphoinositide (PI) moieties added post-translationally. [provided by RefSeq, Jul 2008] (NCBI Entrez Gene Database, 43)
